Tenidap-75 mg/kg in Corn Oil-Rat-Kidney-3d
Rattus norvegicus, Enrichr library DrugMatrix

Set type: genes differentially expressed in rat or human cells and tissues after a compound
Resource: https://ntp.niehs.nih.gov/drugmatrix/

Up-regulated or higher (300):
Tsc22d3, Nr1h4, Rab29, Grhpr, Tmed2, Xylb, Sub1, Cdo1, Tnip1, Dis3l, Slc25a30, Acsl4, Slc7a9, Ube2b, Tsc22d1, Klf6, Myh9, Pnpla2, Cdh1, Fgl2, Zfp354a, Ccn2, Enpep, Tspan8, Ndfip1,
Bnip3l, Comt, Marchf6, Clpx, Aspg, Rin2, Atp6ap2, Uqcrc2, Cpt1a, Resf1, Sdcbp, Cp, Phf21a, Cxcl10, Tst, Glyatl2, Epb41l5, Arl4a, Atp6v1a, Pnrc1, Herpud1, Carhsp1, Khk, Junb, Rybp,
Vps29, Rpl23, Vnn1, Jun, Ldha, Slc3a2, Emc3, Psma4, Itprid2, Degs1, Slco1a8, H1f0, Rrad, Acta2, Sertad1, C5h1orf210, Sephs1, Psmd5, Hpgd, Lamtor2, Copb2, Atf3, Copz2, Atp5mc1, Pdzk1ip1,
Rraga, Ttc1, Spp1, Cltrn, Lsm10, Tmem50a, Gstp1, Ctsh, Npm1, Cxcl11, Crem, Sae1, Slco1a1, Ddi2, Pck1, Osgin1, Apoe, Ankrd10, Vkorc1, Nfe2l2, Akr7a3, Arl1, Dpp4, Hmgn1, Atg101,
Baz1b, Cebpd, Dlc1, Use1, Atp6v1c1, Stat3, Ezr, Mtmr11, Slc25a25, Hprt1, Dek, Sar1b, Cryab, Bsg, Lmbrd1, Sptbn1, Cmbl, Rpl12, Gdf15, Eif4a1, Rps3a, Epcam, Mtarc2, Hspa5, Gk,
Prdx1, Plekha1, S100a9, Sft2d2, Anxa1, Kcna2, Vegfa, Nit1, Btg2, Ifrd1, Hadh, Gpx3, Scp2, Lcn2, Eif2s1, Psmd6, Tagln2, Odc1, Fmo5, Gclm, Tob2, Xpo1, Ephx2, Kat2b, Rab11a,
Decr1, Rpsa, Tff3, F3, Wls, Tollip, Uap1l1, Sccpdh, Ripk4, Nit2, Tmem252, Zfp462, Sult1c2a, Psma1, Dhrs3, Canx, Ppp2ca, Acaa1b, Rpl10, Rbm8a, Slc22a1, Ostf1, LOC103690178, Thnsl2, Slc27a2,
Ythdf1, Depp1, Bckdhb, Ppp1cc, Hikeshi, Ccnl1, Snx5, Yipf5, Hnmt, Fgf9, Tmem176a, Dstn, Rab3ip, Gdi2, Ldhal1, Rnf19a, Gsta3, Rbmx, Fos, Slc38a2, Mgst1, Zfp36, Per1, Akr1a1, Rab17,
Cpeb4, Etnk1, Zfp410, Mrps35, Ppp3r1, Spag9, Cdc50a, Khdc4, Ca2, Anxa5, Ier2, Diaph1, Cyp2e1, Ywhah, Pttg1ip, Eif5, Stradb, Rps20, Sptlc1, Gda, Trim28, Fahd2a, Rps6, Abhd17c, Nupr1,
Ap2m1, Tatdn2, Cubn, Vmp1, Fxyd2, Hipk1, Exosc4, Fbp1, Ndufb8, Srsf5, Tpm4, Pbld1, Ugdh, Ipo7, Ndel1, Nop53, Acyp1, Jup, Ces1c, Rps19, Pgrmc1, Cyp4a8, Psmb3, Psmb7, Psmc2,
Cpq, Txnip, Mrpl28, Ccdc47, Sdc2, Ppm1b, Ethe1, Adss2, Bex3, Rhcg, Ndufa10l1, Dab2ip, Tmem51, Dusp5, Slc22a12, Gem, Rhog, Id1, Isca1, Sod2, Cert1, Tnfrsf12a, Trap1, Adamts1, Lyz2,
Ctsl, Srsf11, Wdr1, Egr2, Trir, Spp2, Med1, Zfp36l1, Derl1, Retsat, Ndufa5, Fuca1, Ammecr1l, Cd63, Fmo1, Ubqln1, Etf1, Slc25a36, Gadd45a, Nat8f3, Sod1, Lamp2, Rheb, Isyna1, Rpl39

Down-regulated or lower (300):
Aadat, Abhd14a, Abhd14b, Acaa2, Acat1, Acsm2, Acy1, Adora3, Agpat1, Ahcy, Aldh6a1, Amfr, Ankrd13c, Ankrd46, Anp32e, Anpep, Apcs, Apoo, Arl6, Arpin, Asic3, Atp1b1, Atp5f1a, Atp5f1c, Atp5f1d,
Atp5mc2, Atp5mc3, Atp5mf, Atp5pb, Atp5po, Atp6v0b, Baat, Babam1, Babam2, Banf1, Bola3, Bri3, Btf3, C18h18orf32, Calb1, Calm3, Calml4, Camk2n1, Capn15, Cbs, Cbx6, Cdhr5, Cdip1, Cdk11bl1, Cela1,
Cfl1, Chpt1, Chst10, Cisd1, Clcn1, Clta, Cnpy3, Col4a1, Col4a5, Cope, Copz1, Cotl1, Cox14, Cox5a, Cox7b, Crtap, Crym, Cryz, Cstb, Ctbp1, Cxcl12, Cxcl16, Cxxc5, Cyb5b, Dapk1,
Dcxr, Ddc, Ddx6, Dgkg, Dhrs11, Dio1, Dnajc15, Dnpep, Dph3, Dus1l, Dusp7, Dynll1, Echs1, Eef1b2, Egf, Esd, Espn, Faap24, Fads1, Fbxo9, Fh, Folr1, Fth1, Furin, Gabarap,
Gal, Galnt11, Gatm, Gclc, Ggh, Glb1, Glmp, Glod5, Glul, Gstt3, Gtf2b, Gtf2h5, Guk1, Hand1, Hao2, Hcfc1r1, Hexa, Hibadh, Hmga2, Hmgn3, Hoga1, Hsbp1, Hspe1, Ibsp, Igfbp5,
Igsf11, Inhbe, Inmt, Kgd4, Kiaa1191, Pnp, Kmt2b, Krt7, Lactb2, Lage3, Lamtor1, Laptm4b, LOC100910973, LOC302085, LOC690109, Ltbp4, Lyplal1, Maf, Mag, Mbd3, Mcrip2, Mdh2, Med25, Mgat3, Micos10,
Mpc1, Mpdu1, Mpst, Mrfap1, Mrpl15, Mrpl18, Mrpl41, Mrpl53, Mrps16, Mrps18b, Mrps24, Mrps5, Msrb1, Ndufa3, Ndufaf8, Ndufb10, Ndufb11, Ndufb5, Ndufb7, Ndufs2, Nedd4, Nlgn2, Nme2, Nptxr, Nrep,
Nudt4, P4hb, Pabir1, Pacc1, Pah, Papss1, Park7, Pcbp1, Pccb, Pdcd6ip, Pecr, Perp, Pfdn1, Pgam1, Pgap6, Pgk1, Phb2, Phpt1, Pklr, Plac8, Plbd2, Plpbp, Pnrc2, Popdc2, Ppp1r18,
Prc1, Prdx2, Prelid1, Prkag1, Psmd2, Psmd3, Ptpa, Pts, Pxmp2, Pyroxd2, Rab5if, Rai14, Ran, Ranbp1, Rap1gap, Rbbp7, Rbis, Rbm39, Rbp1, Rere, RGD1561181, RGD1564906, Rhoc, Rnf7, Rpl29,
Rpl6, Rps17, Rps8, S100a1, S100a16, Sc5d, Scamp2, Scn4a, Scnm1, Sdhb, Sdhd, Sec31a, Selenof, Septin4, Sert1, Sesn1, Sf3b2, Sfrp2, Shmt2, Slc17a5, Slc22a18, Slc25a10, Slc25a52, Slc3a1, Slc48a1,
Slc4a4, Slc6a18, Slc6a8, Slc7a12, Smad5, Smagp, Smpd1, Snw1, Snx3, Sostdc1, Sparc, Spcs3, Src, Stmn1, Stmp1, Sumo3, Tacr1, Tbca, Tgm2, Timm10, Timm17a, Timm21, Tln1, Tmed10, Tmem126a,
Tmem147, Tmem14c, Tmem183a, Tmem256, Tns1, Tpp1, Tpt1, Tspan3, Tubb4b, Tubb5, Txn1, Tyrobp, Ubl3, Umod, Upb1, Uqcrh, Usp5, Vamp5, Vdac2, Vdac3, Vps9d1, Wbp2, Wdr83os, Wsb2, Ypel3
